Organism: Homo sapiens
Source: BioGRID ORCS
Library: Human CRISPR Library v.1.1 (CRISPRn, knockout, Cas9)
Format: Pool, negative selection
Genes scored: 17995
Analysis: BAGEL
Hit criterion: Score.1 (Bayes Factor) > 0.0
Study: Behan FM (2019), PMID 30971826

Hits (917):
RPL21 PLGLB2 GYPB RPL15 RPL34 RPS3 PHB2 MARS1 RPL18A RPS20 SART3 MAPK1 RPL23A PAFAH1B1 WDR43 FIP1L1 NDUFC2-KCTD14 RPF2 GYPE PFDN6 COPS5 EIF4A3 CDK1 KRR1 COPS2
RGPD6 PSMB2 AMY1B H2BC21 RPL17 NCBP2 RPS18 ZCCHC9 RPS15 POLR1F DHDDS SARS1 SDAD1 PSMA5 PSMA6 TCP1 CCT3 ABCE1 RPSA SRBD1 EIF1AX DBR1 LUC7L3 EIF3F GNL3
SCD PSMB4 POLR2A XAB2 RPS8 SRP54 POLR2C RPL27A VCP RACGAP1 RBMX POLR2F MED30 SNRPD3 NOP16 RPS12 WDR33 RUVBL2 RAC1 RRN3 SRSF2 SSRP1 HMGCS1 PLK1 ISCU
RPL23 THOC2 TUBB PSMA3 FARSB SF3B5 POLD1 MED6 TOP2A EIF3D KIF23 SPC25 RPL13 PFDN1 KAT8 SCFD1 TUBG1 ZNF705D RHEB ELOC PUF60 PCNA RPS14 CKAP5 USP17L5
SNRPE RPS4X RPS28 RPS15A RPL31 RAN LSM5 HSPD1 INTS6 SMG6 CIAO3 ISY1 MAD2L1 ATP6V1A USP39 GGPS1 DDX49 ALG1 RPL12 NPLOC4 PSMB3 RPA1 SNRPG RPL36A NAT10
ITGB5 POLR3B CSE1L IMP3 CNOT3 RPL37A TUBA1B ENY2 TOP1 ARPC4 HAUS6 ARHGAP1 POLR2K ERH SRSF11 SCAP CDC27 CCNK RPS23 MDM2 EFL1 SRSF3 CDC45 ATP6V1C1 LARS1
RPL11 RPL7A UXT ATP6V1B2 HEATR1 SRSF1 CPSF2 SUPT16H HMHB1 ANGPTL3 LSM2 PSMC2 SOD1 BIRC5 H3C14 DARS1 RAD51 PPIAL4G LSM7 DNM2 PSMD12 SKAP2 PSMC3 YBX1 NPIPA5
SRSF7 SNU13 SNRPF ATP6V0C VPS25 ERCC3 RPS2 AURKB WDR70 NARS1 PCBP2 PPIL2 DAD1 SASS6 SPOUT1 EEF2 PGAM4 RPS16 PHB1 PGGT1B EIF5B TMA16 PRELID3B WDR75 H2BC4
RRM1 NRDE2 PNO1 NCAPH2 GINS1 PDPK1 UBL5 RPS29 ANAPC1 RPS9 RCL1 RAD21 UBE2I RPS11 CMPK1 NUP155 PSMB5 PSMD3 XRN1 U2SURP MDN1 POLR2G SUMO2 ABCF1 RBM14
RPS19 UTP15 SACM1L KIF18A RIOK2 CFLAR SMU1 DYNC1I2 PRAMEF6 PIK3C3 HNRNPL SNAPC1 IPO11 ECD ARCN1 PWP1 GUK1 INTS12 EFTUD2 RPP38 PPP2CA H2BC9 GINS2 PRIM1 ACTR10
LRR1 XPO1 GTPBP4 EIF3B CDC16 CHEK1 H3C13 CARS1 POLR2B SF3B3 KIF11 PFDN4 TUT1 HNRNPU SUPT6H CWC22 SMC4 COPA RPL8 EIF2B4 SNRPD1 KANSL2 NSA2 NRF1 RPL3
KIF2A PRMT1 NMD3 LAS1L PRPF38A RPS6 DDX21 RPS7 EIF2B2 RPL36 SNF8 SPDL1 RPL7 MED28 NUBP1 RCC1 CCT4 PSMA2 LSM3 RPL5 TRAPPC3 NVL UBA52 TBCA GTF2H4
HSPE1 PES1 SNRNP35 PSMD2 DDX54 HSBP1 TBCB PRPF31 COPB2 EIF2S3 SKIC8 RASA4 TNPO3 SF3A2 PSMB6 RPLP1 RPL10A PCBP1 TIMM44 NCAPD3 RPLP0 UBR4 MED14 ACTR6 DDOST
ARHGAP11B UBTF RPS24 PSMA7 MBTPS1 DKC1 ATP6V1E1 ACTR2 PRRC1 BANF1 ESPL1 CPSF4 GTF2E2 LDHA EPRS1 EIF4E ATP2A2 RPL14 NOL6 EIF3I ALG2 H2AC14 CHMP4B KPNB1 WDR74
NUP88 NLE1 RPL35 ETF1 TP53RK TSR2 LSM4 HINFP POLR3A XRCC6 HSPA9 TUBA1C POLE2 NUP93 ELAC2 METTL14 BYSL RPL13A DTL RPA2 RNF20 SKP1 ZBTB35 MFAP1 PSMD11
POP5 EIF3E SBNO1 FAR2 BMP5 POP4 TRIM73 WDR12 H2BC3 MLST8 ATG3 DCTN4 VCX NIFK YRDC DDX10 RAD1 ZBTB11 NUCLEOLIN WFDC9 ARIH1 TXN CDC7 MED20 RPL26
RPAP1 RRP15 NOL11 SNRPA1 WEE1 PSMC6 ZNF763 MTOR LMNA PSMB7 RPL35A SNRNP200 RRS1 IGBP1 LONP1 PHF5A GPN2 AKR1B15 KRTAP4-11 STRAP EIF4A1 WFDC13 BUD23 HSP90B1 ZNF730
PSMG4 RPS13 RPL18 NEDD1 USP5 NDUFS5 SBDS MBTPS2 DNAJC8 UBE2L3 RPS5 HNRNPK DDX55 DDX19A RPA3 CENPM ZNF141 EIF2B3 PMPCB DYNLRB1 PFDN5 CDC23 UTP20 ZNF479 RFC5
SRP19 CHMP2A GTF2E1 CDC26 WARS1 METTL16 EXOSC4 SFPQ BRIX1 ORC6 RGPD4 MYC GTF2IRD2B SRP9 COX7C MVD U2AF2 DONSON RABGGTB ILF3 SEC61A1 PFN1 SDE2 ARPC2 RPL6
VMP1 MED4 ERCC2 ELL RPL7L1 ARHGAP5 CTNNB1 NCKAP1 RPL27 FCF1 TAF1 TRAPPC2 RIOK1 PPP1R12A UTP6 CAPZB SF1 WDR18 RACK1 AAMP CNOT7 PMF1 SEH1L LCE1F SNRNP25
POLR2L CDT1 PPAN INTS9 HAUS1 CINP SMC1A CHD4 TUBGCP4 COPS6 ELOB RPP21 NAA50 LY75-CD302 GEMIN8 POLR2D RPL32 MPHOSPH10 DIMT1 PHYHD1 ALG1L1P MIS12 H2BC7 MT1E SUCNR1
TXNL4A DHFR TINF2 H2BC5 MED11 HUWE1 PKMYT1 RPL22L1 EEF1B2 TFIP11 PPP1R7 IFNA5 ABCB7 YEATS4 H2BC15 UCHL5 NSF EIF2B5 TRMT5 CDK7 HJURP TIPRL NXF2 DENR SMC2
UBE2N INTS11 PCDHA10 CTDP1 RPL28 NFS1 PPP1R11 SSX2 ZNF37A KRTAP5-10 TBL3 FARSA EIF2S1 CYCS NOTCH2NLA HMGCR RBM17 U2AF1 GOLGA6A TTC27 SNX13 IGF1R NHP2 SEC61G TLK2
SSX4 RNMT PAK1IP1 SMARCA5 DDX56 UPF1 GLUL SF3A3 PAK2 DDX6 RUVBL1 TRMT112 NOP56 GSTA5 SRCAP PTPA SMIM19 CDC123 SLC25A40 RPL19 FAM86B1 NUP85 XRCC5 RHOA RSL1D1
WDR77 APIP NUS1 KCMF1 BAZ1B RTF2 ZNF85 HSPA8 INTS2 PAM16 MED22 RPS25 CPSF3 SUPT5H GRWD1 HTATSF1 H2BC13 EXOC3 SPIN2A PGM3 VNN2 CCNH INCENP ACTL6A INO80
TARS1 RSPH10B2 NCAPD2 ZRSR2 TSG101 ELOVL4 THAP5 DDX42 FAU GTF2B H2BC12 MAGOH C17orf75 ANKRD36 NUDT21 PSMC1 XRN2 RRP12 MAT2A TSR1 SLC25A53 KIF4A TRAPPC11 KRTAP5-6 TAAR1
EXOSC6 SLC35B1 SRP72 UBAP1 SEC13 UPF2 PPP1CB RNPC3 WDR46 PISD TAF2 PDCD2 PPIL4 EXOSC2 BUD31 NUCB2 DDX47 CENPE ERVW-1 UTP14A URI1 MAP2K1 NOC2L DDX52 CCT8
CC2D2B EIF3G CDK4 BUB3 RASA4B MICOS10 UTP4 EWSR1 HARS1 GSTA2 RPL37 HNRNPC CLNS1A GNL2 METAP1 OGT PTPN20 ABCB1 RPL4 CTCF ZKSCAN5 PPWD1 ISY1-RAB43 CENPA TEAD1
UBE2C CCT2 DDX27 ELAVL1 DHX36 H2BC8 SNRNP48 DDB1 CENPN PRAMEF5 POTEJ COPS8 DDX18 VARS1 AQR SNRPD2 RCOR1 COPZ1 NOP2 RAB28 ARHGAP11A TUBB8 DHX37 TBC1D10B FER
SIN3A NOC4L BNIP1 BCLAF1 FBL CHERP ATF4 ATP5F1A NPAT ARHGEF7 PPP1R2 NAPA TBC1D3F RFPL4A FSAF1 STK11 DUXA NAA30 DPCD GTF2IRD2 ANKLE2 EXOSC9 ALG11 LIMS1 POLR2E
DDX51 KRTAP4-8 GNL3L AFG2B NUTF2 FTSJ3 SKA3 CDK9 CLCC1 ETNPPL RTCB SENP6 SPCS3 LIMS3 TMEM183A KARS1 INSL5 DNAJC17 RBMX2 MED27 H2BC6 TPI1 ORC4 CIMAP3 NDUFAB1
TOMM40 CDC37 ZNF284 PSMD4 HAUS7 RPS27A MASTL GMPPB DHX16 MAK16 RPLP2 UGT1A6 HCFC1 PIGY ATP6V0D1 PCYT1A CDIPT BCL2L1 ADIPOR1 CEP44 RRM2 ICE1 PSMA1 EIF2B1 OCRL
DEFB103A CHMP6 RBM22 LCE2B POMP IFITM3 PFDN2 H2BC18 AGAP6 RBM25 TIPARP POLR1A LSG1 THOC3 AHCTF1 GTF2H2 TAF12 CDC20 CENPK KIAA0825 RRP9 SMNDC1 SF3B6 HDAC3 WDR5
CPA6 PGAM1 DLG5 C19orf53 BOP1 SDHC TOP3A ARF6 DDX3X RAD17 ALG14 HAUS3 PUS7 C4orf51 G6PC2 SNW1 TTC4 SDHD UTP11 DPAGT1 FNTB AP2S1 DUT ZMAT2 TAF1B
PMPCA TSLIG1 LCE2A DIS3 S100G YJU2 PSG3 PSMG3 DCTD DHX35 UBE2D3 CIAO2B ARPC5 MLX EXOC5 ACTR3 COPB1 MRPL34 PPP4C TYW1 FOSL1 POLR3C KRTAP4-2 ARMC7 WDHD1
SLC7A5 SLC9B1 VDAC1 CSNK1A1 POLA2 FCGR1A MRTO4 KRTAP5-3 MCM2 GPKOW PSMD6 STX19 TXNDC9 LINC02910 ANGEL2 FNTA RCN2 IK NUDC TICRR H2BC11 GBF1 EIF4G2 PSMC4 GTF3C4
HAUS5 CENPI POLR3K MOB4 CARD17P CREB1 MED31 EIF6 KANSL1 YARS1 EDF1 EXTL2 RPL24 CCNA2 DYNC1H1 KRTAP4-6 BRF1

Screen: Cell-essential genes in MDST8
Genes with a Scaled Bayesian Factor (BF) greater than 0 were identified as fitness genes (hits) for this cell line in this CRISPR screen. The modified BAGEL analysis computed gene-level BFs by the sgRNAs by averaging them instead of summing them. A 5% FDR threshold was used.
Cells: MDST8 (Colonic Cancer Cell Line)
Setup: Timecourse, 14 Days
Phenotype: cell proliferation
